Organism: Mus musculus
Source: KEA3, kinase perturbations GEO library
Content: genes that change after a single kinase is perturbed (GEO study)

Genes (286):
1700007J24Rik, 1700008O03Rik, 1700020N18Rik, 1700022F17Rik, 1700072F12Rik, 1700092C02Rik, 1700121L16Rik, Krtap13-20, 2310047N11Rik, 2610300M13Rik, 2700054A04Rik, 2810038L03Rik, 4733401D01Rik, Fads2b, Meikin, 4930412F09Rik, D5Ertd615e, 4930444F02Rik, Fimp1, 4930452A19Rik, 4930480K23Rik, 4930511A02Rik, Btg1b, 4930528J11Rik, 4930539N22Rik,
4930540E01Rik, 4930544G11Rik, 4930556L07Rik, 4930567K12Rik, 4930573C08Rik, 4930590J08Rik, 4931419H13Rik, Jhy, Speer1m, 4933408J17Rik, Taf7l2, Nt5el, 4933427E13Rik, 4933435E02Rik, Rubcnl, 5430416B10Rik, Albfm1, 6820402A03Rik, 8430428J23Rik, 9030425P06Rik, 9330175M20Rik, 9430083B18Rik, 9430097D07Rik, 9530059O14Rik, Airim,
A1300008O04Rik, A130012F09, A130074J08Rik, A330032P22Rik, A330041D05Rik, A430036H03Rik, Pramel39-ps, A530088E08Rik, Nr2f1os, Aadat, Abra, Adam24, Adam7, Adra1b, Akap4, Aknaos, Apobec2, Arl13a, Aste1, Astx6, Avpr2, Axin2, B430209F14Rik, BC068281, Bmp15,
Btbd16, Btg4, C030014I23Rik, C9, Cacng5, Ccr10, Cd83, Cdk5r2, Cdrt4os1, Ceacam12, Ces2f, Chrm2, Ciart, Cideb, Ckm, Ckmt2, Cldn22, Col10a1, Col24a1, Cox8c, Crisp4, Crp, Csnk2a2ip, Csrp3, Cts7,
Ctsm, Cxcl10, Cyp2a5, Cyp2ab1, D430047D06Rik, D630028G08Rik, Mhrt, D930030D11Rik, Defb20, Defb42, Deup1, Dgat2l6, Dusp29, Gm1604a, Edar, Esx1, Fbxw22, Fmo9, Gabra4, Garin5b, Glp1r, Gm10030, Gm10143, Gm12100, H2ab1,
Gm20559, Gm3230, Gm4262, Gvin-ps6, Gm5114, Gm5347, Semp2l1, Gm5766, Tasl2, Gm6994, Gm8579, Gm9758, Gm9806, Gngt1, Gpr6, Gpx6, H1f6, H2ap, Hacl1, Hdgfl1, Hpd, Igfbp2, Igh-VX24, Igk-V21, Igkv3-4,
Itprid1, Kcna4, Kcnb2, Kcnd1, Kcnma1, Krt85, Krtap19-3, Lclat1, LOC102632160, LOC102633271, LOC102635575, LOC102637961, LOC102639102, LOC102640237, LOC552877, Lrguk, Mchr1, Mettl4-ps1, Mgat4e, Mmp1a, Ms4a3, Myh2, Myh4, Myh7, Myo15a,
Myo18b, Myo3a, Myom2, Myot, Nlrp1a, Nlrp5, Nmbr, Nr1i3, Nrk, Nts, Or8k1, Or5j3, Or8k33, Or5w20, Or4a66, Or4c120, Or4a75, Or2n1c, Or7a35, Or5an1, Or8g17, Or9q2, Or10g1b, Or1j4, Or1e31,
Or5p79, Or52a24, Or52b1, Or4n5, Or11h4, Or6c202, Or6c215, Or7g25, Or5ak22, Or5ak25, Oprd1, Oprk1, Papolb, Pax4, Pdc, Per3, Pgam2, Pgbd1, Phtf1os, Pou3f2, Proz, Prps1l1, Prr22, Prss58, Pvalb,
Reg2, Reg4, Rhox5, Rimbp2, Rtn4rl2, Samd11, Septin12, Serpini2, Sf3b5, Sft2d1, Slc24a4, Slc26a4, Slc44a5, Slc4a5, Slc7a2, Slco1c1, Sln, Smim5, Smok3b, Sorcs3, Spdl1, Sprr4, Stk32c, Stra6, Sult1c1,
Svs4, Tas2r107, Tbpl2, Tbx3os2, Tcap, Tent5d, Tmco5a, Tmco5b, Tmem132cos, Tmem132d, Tmem52b, Tnfsf12, Tnnc2, Tnni2, Tnnt3, Tomm20l, Trim55, Trpc5, Tssk1, Ttll8, Ube2u, Ugt1a9, Uts2b, Vmn1r234, Vmn1r46,
Vmn1r65, Vmn1r76, Vta1, Wfdc6a, Wnt3a, Ythdc2, Zdhhc25, Zfp33b, Zfp36l3, Zfp819, Zic2

Set: AKT1 KNOCKOUT MOUSE GSE39699 SAMPLE 1978
